Organism: Homo sapiens
Source: Harmonizome dataset Tahoe Therapeutics Tahoe 100M Perturbation Atlas
Set type: drug perturbation
Association: gene-drug perturbation associations by differential expression of gene following drug perturbation
Measurement: gene expression by RNA-seq

Increased expression (100):
VMP1 NEDD4L INTS6 CLTC FNDC3A ZSWIM6 ADARB1 YAP1 LUC7L3 LIMCH1 CATSPERB LPP TSC22D2 AGAP1 TRIO TBC1D8 CSNK1A1 PTPRK DTNA CEP250 ATP2B1 HIVEP2 ATF6 NCOA3 SP100
PPP6R3 CDK12 HNRNPC GBE1 KRT86 FBXL20 ITCH PLSCR2 PTK2 STXBP4 STRN3 ASCC3 ARIH1 HUWE1 NEBL ERRFI1 UBR5 RAB7A BAZ1A IMMP2L SMG1 ANKRD17 ATP1A4 EFNA5 RUNX1
ALCAM SYNE2 ASAP1 RPS6KB1 GMDS ATXN1 SLC7A2 GOLGB1 SBF2 RCOR1 DUSP16 GRB10 EGFR SAMD12 HNRNPA2B1 NABP1 FAM219A ZNF638 KDM2A SMYD3 DSPP UBE2E2 GPATCH2L RAD51B LRPPRC
AFF1 STOM MED13 ZHX2 VCP MBNL1 AEBP2 VCL CDK13 EXOC4 GPHN FNIP1 TMTC2 SLC22A23 PDE4D CNOT1 KMT2E ATOSA STK4 TRIP12 ASPH LEMD3 SAMD4A NDUFAF6 CEMIP2

Decreased expression (100):
- RPL23 (ribosomal protein L23)
- RPL19 (ribosomal protein L19)
- ZMYND8 (zinc finger MYND-type containing 8)
- ERBB2 (erb-b2 receptor tyrosine kinase 2)
- PTMA (prothymosin alpha)
- HMGCS1 (3-hydroxy-3-methylglutaryl-CoA synthase 1)
- LASP1 (LIM and SH3 protein 1)
- RARRES1 (retinoic acid receptor responder 1)
- YWHAB (tyrosine 3-monooxygenase/tryptophan 5-monooxygenase activation protein beta)
- TPT1 (tumor protein, translationally-controlled 1)
- FTH1 (ferritin heavy chain 1)
- MDM2 (MDM2 proto-oncogene)
- TMSB10 (thymosin beta 10)
- RPL35A (ribosomal protein L35a)
- GRB7 (growth factor receptor bound protein 7)
- TMSB4X (thymosin beta 4 X-linked)
- IGFBP5 (insulin like growth factor binding protein 5)
- HSPA5 (heat shock protein family A (Hsp70) member 5)
- RNF19A (ring finger protein 19A, RBR E3 ubiquitin protein ligase)
- RPL12 (ribosomal protein L12)
- B2M (beta-2-microglobulin)
- ACSS2 (acyl-CoA synthetase short chain family member 2)
- SCD (stearoyl-CoA desaturase)
- ABCC3 (ATP binding cassette subfamily C member 3)
- NCOA7 (nuclear receptor coactivator 7)
- MYL12B (myosin light chain 12B)
- S100A9 (S100 calcium binding protein A9)
- SLC38A1 (solute carrier family 38 member 1)
- ACTG1 (actin gamma 1)
- OSMR (oncostatin M receptor)
- CCNI (cyclin I)
- PSMD3 (proteasome 26S subunit, non-ATPase 3)
- CDH15 (cadherin 15)
- SERPINB4 (serpin family B member 4)
- HLA-B (major histocompatibility complex, class I, B)
- INPP4B (inositol polyphosphate-4-phosphatase type II B)
- S100A8 (S100 calcium binding protein A8)
- GAPDH (glyceraldehyde-3-phosphate dehydrogenase)
- RPS3 (ribosomal protein S3)
- KRT19 (keratin 19)
- ITGA3 (integrin subunit alpha 3)
- ELF3 (E74 like ETS transcription factor 3)
- IFI6 (interferon alpha inducible protein 6)
- BCAS1 (brain enriched myelin associated protein 1)
- RPL34 (ribosomal protein L34)
- RPS19 (ribosomal protein S19)
- MYL12A (myosin light chain 12A)
- SERPINB3 (serpin family B member 3)
- ARL6IP1 (ARL6 interacting reticulophagy regulator 1)
- RPLP1 (ribosomal protein lateral stalk subunit P1)
- PFDN4 (prefoldin subunit 4)
- RPS24 (ribosomal protein S24)
- MLLT6 (MLLT6, PHD finger containing)
- TMC5 (transmembrane channel like 5)
- ACACA (acetyl-CoA carboxylase alpha)
- DDX5 (DEAD-box helicase 5)
- TMEM123 (transmembrane protein 123)
- NT5C2 (5'-nucleotidase, cytosolic II)
- HLA-C (major histocompatibility complex, class I, C)
- ATP1B1 (ATPase Na+/K+ transporting subunit beta 1)
- RPS12 (ribosomal protein S12)
- ZFP36L1 (ZFP36 like 1 zinc finger CCCH-type)
- RPS6 (ribosomal protein S6)
- GNAS (GNAS complex locus)
- LDLR (low density lipoprotein receptor)
- RPL8 (ribosomal protein L8)
- TP53INP2 (tumor protein p53 inducible nuclear protein 2)
- LOC102724023 (glutamine amidotransferase class 1 domain containing 3B)
- RPL35 (ribosomal protein L35)
- FASN (fatty acid synthase)
- RPL26 (ribosomal protein L26)
- FDFT1 (farnesyl-diphosphate farnesyltransferase 1)
- CFB (complement factor B)
- PABPC1 (poly(A) binding protein cytoplasmic 1)
- RPLP0 (ribosomal protein lateral stalk subunit P0)
- PBX1 (PBX homeobox 1)
- KRT8 (keratin 8)
- NTN4 (netrin 4)
- CALR (calreticulin)
- RPS8 (ribosomal protein S8)
- NUCKS1 (nuclear casein kinase and cyclin dependent kinase substrate 1)
- SERF2 (small EDRK-rich factor 2)
- TMEM165 (transmembrane protein 165)
- GDPD1 (glycerophosphodiester phosphodiesterase domain containing 1)
- FDPS (farnesyl diphosphate synthase)
- LMAN1 (lectin, mannose binding 1)
- CCND1 (cyclin D1)
- RPS29 (ribosomal protein S29)
- CHCHD2 (coiled-coil-helix-coiled-coil-helix domain containing 2)
- GATA3 (GATA binding protein 3)
- ANKRD36C (ankyrin repeat domain 36C)
- KRT18 (keratin 18)
- RPS27 (ribosomal protein S27)
- BZW1 (basic leucine zipper and W2 domains 1)
- NAMPT (nicotinamide phosphoribosyltransferase)
- CBX3 (chromobox 3)
- FADS2 (fatty acid desaturase 2)
- RRBP1 (ribosome binding protein 1)
- RPS13 (ribosomal protein S13)
- INSR (insulin receptor)

Gene set: Mitoxantrone (dihydrochloride)_BT-474
Mitoxantrone (dihydrochloride) perturbation in BT-474 cell line (Tahoe Therapeutics)
